TCN2
Homo sapiens, Harmonizome dataset LINCS L1000 CMAP CRISPR Knockout Consensus Signatures

transcobalamin II. This gene encodes a member of the vitamin B12-binding protein family. This family of proteins, alternatively referred to as R binders, is expressed in various tissues and secretions. This plasma protein binds cobalamin and mediates the transport of cobalamin into cells. This protein and other mammalian cobalamin-binding proteins, such as transcobalamin I and gastric intrisic factor, may have evolved by duplication of a common ancestral gene. Alternative splicing results in multiple transcript variants.[provided by RefSeq, May 2010] (NCBI Entrez Gene Database, 6948)

Link: https://ncbi.nlm.nih.gov/gene/6948
Set type: gene perturbation
Association: gene-gene associations by differential expression of gene A following perturbation of gene B
Measurement: gene expression by L1000 assay

Increased expression (250):
HSPA1A, KRT7, PROM1, GNAS, GOLGA8A, MX1, IFIT1, MGLL, CXCL8, RBMS1, PEG10, SCGB2A2, IFI27, FABP4, SCGB2A1, CRYAB, DNMT3A, ISG15, BST2, PLAAT3, DDX21, TACSTD2, ASS1, XIC, HSPB8,
TNFRSF10B, RFTN1, POSTN, ARHGAP29, LCP1, G0S2, PEG3, MIR22HG, KLF6, IFI44L, PLK2, MX2, IFI6, HMOX1, CDV3, CRABP2, IFI44, RRAGD, TENT5A, NFIB, SGCE, ACSL1, TICAM1, DYNLL1, HEATR1,
RPS27L, ATF3, UCP2, ZNF281, LIMCH1, MFAP5, LRRFIP1, IFIT3, SCGB1D2, ADGRL2, TFPI2, ADIPOQ, MAP1LC3B, DHRS2, NXN, IRS2, PAPSS2, CXCL14, LMO2, GADD45A, SAMD4A, NOTCH2NLA, IL6, GPX7, GNG11,
SERPINB2, LAMP5, KRT23, SLPI, ARMCX1, SLCO3A1, HOMER1, ARID4A, OXTR, PNN, GULP1, GOLGA8H, SCUBE2, DKK1, FHL1, LY6E, ANXA3, PKD1P1, KRT14, ARMCX3, ELF1, TIMP1, IER5, PDGFC, NOLC1,
RND3, PLIN1, ATP6V1G1, ZMAT3, TASOR2, KLHL24, MPDZ, TGFBR3, MVP, KLHL41, THBS2, BBX, PTPN13, HSPH1, ADAMTS1, CTSD, TFRC, PDZD2, PFKFB3, FLRT3, SLC31A2, BEX4, PIEZO2, COQ8A, POLR2D,
IGF1R, HERC5, COL15A1, CYB5R2, TSPYL5, PPIF, PIP4K2A, RRAGC, PPP1R1A, CUX1, AMOTL2, SFRP1, STK10, ECM1, PMAIP1, NAV2, SLC38A1, CTSA, S100A11, RABGGTB, MEIS1, SNAPC1, IFRD1, XAF1, MT2A,
ZNF91, TNNC1, EGFL6, ESR1, ABLIM1, MCM2, ZNF83, TRPS1, ANKRD11, DEFB1, JMJD1C, FNDC3B, DNAJB2, AZGP1, FAM13B, WWC1, WSB1, GAS1, FHL2, IL6ST, MAMLD1, NPIPA1, SIX1, GPX3, CRK,
AMIGO2, NBPF10, ZCCHC2, SF3B1, CSRP2, SERPINB8, PTPRM, EEF1A2, HSPA5, SETX, PELI1, CKM, SLC39A6, CDKN1A, RET, GUSBP3, TMCC1, MYO1B, SLC1A1, RTN2, SETD5, AHSA1, IRS1, MYO6, CYP4B1,
DST, TNNC2, IGF2BP2, SEMA6A, SP100, RIPK2, CDR2L, EIF6, CHGB, GRAMD2B, MYL1, DNAJA1, ZDHHC6, NCK2, ZBTB35, GLA, FXR1, PBX3, CRISP3, ASAP2, RAB11FIP1, BCAT1, SLC43A3, HNRNPA1, EIF5,
PPFIBP1, ADGRF5, COX7A1, TTN, RSAD2, EIF5B, TNNI1, INPP4B, ITIH5, RBM39, PXDN, DPT, EFHD1, CCND3, IRX5, INSR, IL1RN, CDC42SE1, ADCY9, RBM26, WASL, PLK3, NFKBIA, TIMM22, ELK3

Decreased expression (249):
FGFR3, JCHAIN, OLFM4, MMP12, SIRT3, CLCA1, ALDH1A1, EPHB2, CASP10, USP7, TMEM158, ENO2, NUSAP1, GPX2, CEACAM5, TPSAB1, TM9SF3, CD8A, FCGBP, AOC1, TMEM176B, CPA3, TMEM176A, CEACAM7, NTS,
AKR1B10, RPS4Y1, DCXR, TFF3, PI3, NMU, SLC16A1, STEAP1, GZMB, C1R, CHKB, LGALS4, CD2, KRT20, DEFA6, TSPAN8, PLBD1, ACP3, CST7, CDH17, PLA2G2A, CDH1, ADAMDEC1, SPINK4, NRN1,
GAPDH, SLAMF7, SLC37A4, CD38, APOBEC3G, C1QA, INSIG1, NOX1, GLO1, ID4, PRF1, IL2RG, ECI2, CASP1, GLUL, PCP4, DEFA5, DUOX2, FABP1, SLC6A8, RRM2, CLEC5A, SYNGR3, FCER1A, HMGB3,
TMEM106C, CAMK2N1, IGFBP2, REG3A, SERPINB3, RNF43, TMPRSS2, CD3E, OGFOD3, IDO1, TGFBI, EIF1AY, RAB20, HLA-DQA1, SOX9, GCLC, PIGR, CLCN3, SRD5A1, CHEK2, YWHAH, IGFBP5, LEFTY1, HSD11B2, NDRG1,
LPAR6, KDM5D, DLGAP5, SCNN1A, IL2RB, C1QB, ANG, HBB, NFE2L3, FGL2, NELL2, DCK, LYZ, CLEC10A, GSTT1, L1TD1, TUBB2A, GZMA, KLRB1, IFITM1, ID1, RANBP1, CD48, ARSL, ACE2,
DPYSL3, VSNL1, HMGCS2, TSPAN6, RNASE6, SORD, RTN1, BCL2L14, AGR2, NKG7, CCR5, HMGB2, GZMH, PTPN22, IKZF1, IGSF6, AARS1, NEK2, TMEM14A, BIRC5, AMD1, FBXO3, H2AX, SLC25A11, VOPP1,
RPS5, GSTA4, HMMR, POLE2, CD177, SRGN, EPHX2, HEPH, TM6SF1, CDC42EP4, PGD, RNASE1, ZG16, ADORA2B, GNLY, MUC2, GZMK, LGR5, PCSK1, GJA1, LSM2, RIMS3, KIF11, CCNB1, PSIP1,
MXRA7, PCCA, IRF2, XCL1, ATP10B, SDHAF3, TMEM35A, CETN2, STK38L, DHRS11, CHST2, GANAB, CNTNAP2, EIF2AK2, PRC1, CXCL9, UBE2S, IL7, FABP7, PKM, MSMB, PLA2G7, APOL2, VCAM1, LTBP1,
SERPINB4, CEACAM6, EIF5A, FLOT2, GALNT12, POU2AF1, MEP1A, TXNIP, CIT, FZD5, SLC26A3, TNFRSF17, NBL1, CD9, NPRL2, FUCA1, TRIB2, SERPINB9, BLVRB, KIFAP3, CHI3L1, KLRK1, NDP, SELENOP, ADD2,
GIMAP4, IGFBP6, ACTG2, DIRAS3, MCM5, ITGA6, POF1B, HSD11B1, LEF1, CALML4, CCR2, BCR, RXRA, CBX7, MPP1, HPF1, NDC80, USH1C, RARRES1, FECH, EGLN3, SCN3A, TMEM38B, POLG2
